MK-0752
Homo sapiens, Enrichr library LINCS L1000 Chem Pert Consensus Sigs

Set type: genes differentially expressed after treatment with a drug or compound
Resource: https://maayanlab.cloud/sigcom-lincs/#/Download

Up-regulated or higher (248):
KIF14 IRS2 ZC3HAV1 NUDT9 SERPINE2 AUTS2 AMDHD2 ZWINT ESF1 U2SURP RPIA ASPH CHEK2 PTGIS PRAME MBP ABAT TUBGCP3 TUBB6 TMX4 COL9A3 LBP PCOLCE SLC26A2 SLC27A2
APOD APOA1 ATP1A1 CXCL12 SACS NUCKS1 MRPS16 PTGER3 TARDBP ADAMTS3 CASP2 NEMP1 LONP2 XPNPEP2 GOLGA8A ADD3 HMGCS2 SOX11 ARHGAP19 GPC3 GUSB GSTA1 GAS1 NOTCH2NLA EPHX2
IQGAP2 PER3 FMO1 RBM26 IGF1 NR2F2 CILP CXCL14 PDZK1 NBPF10 HSPD1 TFPI ALDH8A1 CPS1 CSGALNACT1 MRFAP1L1 SEMA6A NUCLEOLIN NUP210 GOLM1 PCDH9 ESPL1 PON3 SFRP1 ANK2
ALDH6A1 FUBP1 ADRA2A TBC1D16 CLU GLG1 WDR6 HERC5 PURA CP C7 CRISP3 COL3A1 OGN HSPA8 C1R ABCA8 TCL1A FMOD ZC3H13 MCM3 ZCCHC24 CHMP6 LRIG1 SETD6
GAS7 HNRNPH3 GALNT12 ENPP1 MAGEA3 SCGB2A1 TERF1 FBLN5 KIF15 ALDOB DNMT3B CACNA1D C2CD5 SLC1A1 GATM CREBBP TIAM1 YKT6 PPP3CA GRB14 TFDP1 COLEC12 CARHSP1 BAZ2A NLGN4X
PIP PPP1R1A IRF4 CYTL1 RRS1 SERPINA3 APOC3 UBR7 DDX17 PAN2 HNRNPD CRP MYH10 NOTCH2 CHPT1 FCGBP PROM1 SCGB2A2 TSPAN8 SRPX TBC1D4 MAP7 RPS6KA5 XPO7 SPP1
PNN AZGP1 RARRES1 SLC43A3 NTRK2 C1RL MAP3K5 SMARCC1 PTPRN2 MEIS1 EXOSC10 ST6GAL1 UGT2B28 DNAJA3 SCGB1D2 ADH1B ZWILCH RRM2 INTS6 PNISR MYLK FOXO1 PPP2R5C PDGFRL DCN
MAGEA6 PBX3 HELLS DKK2 GLDC AGTR1 CCL19 FGB PBX1 TFAP2C FANCI INSM1 ALB HOXC6 E2F2 CHD4 ADH1C COL14A1 TGFBR3 SRSF5 GAL FKBP5 MAN1C1 USP7 MATN2
MDN1 CA12 CDC7 GULP1 CDC20 CHI3L1 DPT PNMA8A VNN1 IGF2BP3 AFF1 SIDT2 ATAD2 UGT2B15 CARMIL1 RBM12B LIG1 RHOBTB3 SLC20A1 SLIT2 SERPINA1 NDN NOVA1 LAP3 IKZF1
TNC PSIP1 WT1 SNTB2 AOX1 PRKAR2B MAST2 NASP F5 UGT2B4 PEG3 SOBP HNRNPA3 HEATR1 MGP IL17RB TMC5 ADAM28 HOMER1 PDGFRA PXDN TYMS SMC1A

Down-regulated or lower (249):
ABCC5, ACOT9, ADAM9, ADGRF5, AKR1C2, AKR1C3, ALDH2, ALDH3A1, AMIGO2, AMPH, ANXA1, ANXA4, AOPEP, APOC1, ASNS, ATF3, AVPI1, BCL2L1, BIN2, BMP4, BTG2, BTG3, CAPG, CAPNS1, CAV2,
CCDC86, CCDC92, CCK, CCL20, CCL5, CCNB1IP1, CD2, CD3D, CD48, CD52, CD55, CD74, CD8A, CD9, CD99, CDH13, CDKN1A, CEBPG, CEMIP, CHAC1, CIAO3, CLIC1, CNN3, COPE, CORO1A,
COX7A1, CPA3, CSTA, CTSE, CXCL13, CXCL2, CXCL3, DAZAP2, DDIT3, DNAJB2, DNAJB9, DNM1L, DOCK4, DRAM1, DSP, DYNC1I1, DYNLT3, EIF1AY, ENC1, EPHA2, EPHX1, EVI2A, F3, FCER1G, FEZ1,
FOSL2, FTL, FXYD3, FXYD5, GABRA1, GADD45A, GATA6, GDF15, GNA15, GNLY, GNPTAB, GPRC5A, GPX2, GSTO1, GUK1, HBB, HCLS1, HDAC9, HERPUD1, HGSNAT, HLA-B, HLA-C, HLA-DQA1, HLA-E, HLA-F,
HMOX1, HOPX, HPSE, HSD17B12, HTRA1, ICAM2, ID1, ID3, IFI27, IFRD1, IFT57, IL1B, IL32, INA, INHBA, IRF6, ISG15, JAG1, JCHAIN, JUNB, KCNK1, KDM3A, KDM5D, KLK10, KLRB1,
KRT13, KRT18, KRT19, KRT8, LAMP3, LBH, LCN2, LGALS1, LGALS3, LPAR6, LSM1, LST1, LYZ, MDK, MET, MGST3, MICAL2, MME, MNAT1, MRPL48, MX1, NCF2, NDRG4, NEDD9, NEFM,
NEK7, NELL2, NMRK1, NMU, NQO1, NR1H2, NRCAM, NRIP3, OLFM4, OPTN, P3H2, PEA15, PERP, PGC, PHLDA1, PIR, PKIG, PKM, PLAC8, PLAU, PLAUR, PLS3, PLXNA2, POLR2I, POPDC3,
POU2AF1, PPP1R15A, PPP1R3C, PSMB8, PYCARD, RAB32, RAB33A, RAB6A, RASGRP1, RGCC, RGS4, RHOB, RHOBTB1, RHOC, RIT1, S100A11, S100A8, SERPINB1, SERPINB2, SERPINE1, SERTAD2, SESN1, SFN, SH3GLB1, SHB,
SIK1, SLC17A7, SLC7A11, SLC7A5, SMAD7, SMS, SMYD2, SMYD3, SNAP25, SNX7, SRGN, ST6GALNAC2, STAT4, STK17A, STK38L, STMN2, STXBP6, SULF1, SV2B, SYT1, TAGLN2, TCEAL9, TGFB1, TGFBI, THBD,
THBS1, TM6SF1, TMBIM1, TNFAIP3, TNFRSF12A, TP63, TPGS2, TPM4, TRIB3, TSPAN7, TUFT1, TXNDC9, TYROBP, UCHL1, UPK1B, UPP1, VAMP8, VEGFA, VSNL1, VWF, WASHC3, YME1L1, YPEL5, YWHAH
